Organism: Homo sapiens
Source: Harmonizome dataset LINCS L1000 CMAP Signatures of Differentially Expressed Genes for Small Molecules
Set type: small molecule perturbation
Association: gene-small molecule associations by differential expression of gene following small molecule perturbation
Measurement: gene expression by L1000 assay

Increased expression (25):
- 1060P11.3
- AKR1C1 (aldo-keto reductase family 1 member C1)
- AKR1C2 (aldo-keto reductase family 1 member C2)
- AKR1C3 (aldo-keto reductase family 1 member C3)
- ALDH5A1 (aldehyde dehydrogenase 5 family member A1)
- ATF3 (activating transcription factor 3)
- BLNK (B cell linker)
- CDKN1A (cyclin dependent kinase inhibitor 1A)
- CLU (clusterin)
- CXCL8 (C-X-C motif chemokine ligand 8)
- DENND2D (DENN domain containing 2D)
- EMP1 (epithelial membrane protein 1)
- FOSL1 (FOS like 1, AP-1 transcription factor subunit)
- FTH1 (ferritin heavy chain 1)
- GCLM (glutamate-cysteine ligase modifier subunit)
- HBB (hemoglobin subunit beta)
- HMOX1 (heme oxygenase 1)
- HSPA1A (heat shock protein family A (Hsp70) member 1A)
- JAG1 (jagged canonical Notch ligand 1)
- NAMPT (nicotinamide phosphoribosyltransferase)
- PROM1 (prominin 1)
- S100A9 (S100 calcium binding protein A9)
- SEL1L3 (SEL1L family member 3)
- SERTAD2 (SERTA domain containing 2)
- TSKU (tsukushi, small leucine rich proteoglycan)

Decreased expression (9):
ALCAM, CENPA, GPSM2, MFAP5, NFIB, PLK1, TACSTD2, TOP2A, UBE2C

Gene set: BRD-A64228451_EI-328_MCF7_6.0_h_10.0_um
